Gene set: 4N 2N Polyploid Cytokinesis GSE86102 1
Species: Homo sapiens
Database: Enrichr library RNAseq Automatic GEO Signatures Human
Study: GSE86102
Set type: genes differentially expressed between conditions of a GEO RNA-seq study

Up-regulated or higher (250):
ACAP3 ACP2 ADA ADAMTS7 ADGRA2 AGRN ANGPTL2 ANKRD10 APBA1 APOE AQP11 ARSA ASB13 ATG16L2 ATP6V1G1 B3GNT5 BCAT2 BMP1 C1QTNF6 C4A C4B CADM4 CAMK2N1 CASP4 CASTOR3P
CCDC57 CCDC71L CCNJL CHFR CHKB CHRNA3 CLCN5 CLDN1 CNTNAP1 COL16A1 COL18A1 COL5A2 COL7A1 CPE CRABP2 CRIP2 CRTC1 CTDSP2 CTSA CTSK CXADR CYTH1 DACT1 DACT3 DLG5
DLX2 DNMT3A DRAM1 DUSP8 DVL3 DYRK2 EBI3 EEF2 EFNA2 EIF4EBP2 F2R FAM171A2 FAM222B FBXO10 FLCN FOXP4 FURIN GBA2 GDPD5 GET4 GLIPR2 GLMP GNPDA1 GNPTG GOLGA8B
GPC2 GPER1 GPNMB GPR137B GPR173 GRAMD1A GRN GSN GXYLT1 HECA HECTD3 HERC2P3 HGSNAT HIP1R HLA-A HLA-B HLA-C HMGA2 HMOX1 HR HRK HSBP1 HTRA1 IFI30 IFI44L
IL1RAP IL4R IL6R IRF9 JARID2 KAT2B KHNYN KLHDC2 KLHDC8B KSR1 LAMA5 LAMP1 LDB1 LGALS3 LIMK1 LMBR1L LRIG1 LRRC17 LRRC57 MACROH2A2 MAN1A1 MAN2B1 MFAP2 MFGE8 MFHAS1
MICAL1 MINK1 MKNK2 MT1F NAB2 NEU1 NKIRAS2 NOP53 NPAS2 NPTXR NR6A1 NREP NYNRIN OXA1L P2RX4 P4HA2 PADI3 PAPLN PEDS1 PGAP6 PHC2 PIK3R2 PITPNC1 PITPNM3 PLBD2
PLXDC1 PLXNA2 PLXNB1 PPM1M PPP6C PPT1 PPT2 PSAP PTCHD4 PTEN PTPN21 PTPRU QARS RAB12 RAB13 RAB15 RAP2C REEP3 RHOB RNF38 RNF44 SAMD4A SCN1B SECTM1 SEPTIN4
SERPINF1 SERPINH1 SESTD1 SFXN3 SGSH SGSM2 SHC2 SHISA5 SHTN1 SIN3B SKP2 SLC11A2 SLC27A1 SLC29A4 SLC35D2 SLC36A1 SLC38A7 SLC38A9 SLC40A1 SNN SNTA1 SOX4 SPARC SPATA18 SPNS1
SRRM2 STARD10 STARD9 STAT3 STK40 STMN3 SYPL2 SYT7 SYTL5 TAP1 TBC1D20 TEAD2 TECPR2 TGFB3 TGFBR2 TIAM1 TIPE3 TKT TLR1 TMC7 TMCC1 TMEM205 TMEM35A TMEM64 TMSB4X
TMTC4 TNC TNFRSF10D TNFRSF21 TNFSF9 TNIK TP53INP1 TPBG TPRG1L TRAPPC14 TRIB2 TRIM22 TSPAN14 TTYH3 TXNIP UNC13A VASH2 VAT1 WWP1 ZFTA ZFYVE26 ZNF385A ZNF503 ZNFX1 ZSWIM8

Down-regulated or lower (250):
RPL22L1, SCN3A, MCM2, SKP1, CPNE3, LXN, B4GALNT1, LDHA, SLC16A1, CREBL2, PLEKHA7, LSM14A, SRGN, SLC25A22, CHST11, NUCB2, POLA1, PAICS, CRYZ, BRI3BP, CDC6, ZNF268, IREB2, SSR1, FHIP2A,
SLC30A6, ATP6V1C1, CSF1R, GRB2, POLR3A, DIS3L, RAB21, CHAF1B, EIF5B, APBB2, MYO10, CLDN12, CHST3, ARMC10, RIF1, RMI1, IFT56, FAM133B, MCM3, SLC9B2, HMGCS1, RPE, TAF13, PEG10, CD99L2,
FADS2, MGST1, TFAM, HSP90B1, FRMD6, ACTN4, NOLC1, LMO7, DHCR7, CWC27, MCM10, TMEM263, PTPN11, AGPS, PDE12, SOAT1, NEK7, RNGTT, RNF20, ARHGAP35, SLC39A14, MAK16, DDAH1, ACADM, SPINT2,
SWAP70, CLSPN, SRP68, SRPK1, PDIA6, SQLE, CORO1C, NUCLEOLIN, PPIG, LPCAT1, TFRC, GCSH, PRKAA1, NBN, NUP58, TRIM44, CYB5R3, TMEM167B, WDR3, INSIG1, SLC16A14, SELENOT, ACAT2, BROX, MLEC,
SPOPL, HELLS, HEATR1, PARP1, SLC7A5, FASN, DLD, RBBP5, RASD2, EIF1AX, GNL3, PDE5A, PGK1, RFLNB, MCM4, ELP4, SART3, HDHD2, ORC1, THRAP3, JPT2, WDHD1, PPAT, SLC30A9, GPR176,
GANAB, RABL3, FDFT1, RDH11, IARS2, TACC1, SSB, YWHAZ, VPS4B, ARFGEF3, WDR12, WDR76, RBBP8, FCF1, TFDP1, AP2B1, ERLIN2, ABCB10, TSPAN13, FSCN1, RFC1, EIF5A2, ATAD2, LMAN2L, METTL23,
MYC, MRPL9, RPN1, MSANTD4, CTNNAL1, RRS1, FADS1, CUL4B, CHAF1A, RNF11, PRKDC, LYPLA1, PCCB, YWHAE, MBNL1, SERINC5, CAV1, THAP5, TMEM184C, AMIGO2, GPATCH4, LYSMD3, TOMM34, LPAR1, ZBTB38,
ACSL4, CTSL, DAW1, MIGA1, PRIM1, MSMO1, AIDA, CD47, MRPS10, OAT, PCBD1, KATNAL1, ERGIC2, CDC26, LYRM2, STT3B, SMIM15, MYLK2, GOLPH3L, STRAP, SEC23A, TIMCC, FAM220A, MICOS10, UBE2D3,
ZNF146, UGDH, CLMP, UNC13B, DNAJC21, RIC8B, VPS26C, ZNF367, CNDP2, SCRN1, DHX9, SLC5A3, DHCR24, COPG1, ZNF629, NOL10, ELOVL6, HSP90AB1, MCM6, SEH1L, YAP1, ACLY, TAF5L, SCD, CRISPLD2,
PTBP3, TPI1, IDI1, TRMT1L, POLR2M, BNIP3, UHMK1, PDS5A, SLC1A5, MBOAT2, GPR180, AP3M2, TPD52, STC1, HMGCR, ZFHX3, SH2D4A, PTPRJ, MSH6, PLPBP, RASSF8, PRKAR2A, THY1, TUBGCP4, DTL
